Organism: Homo sapiens
Source: Harmonizome dataset Tahoe Therapeutics Tahoe 100M Perturbation Atlas
Set type: drug perturbation
Association: gene-drug perturbation associations by differential expression of gene following drug perturbation
Measurement: gene expression by RNA-seq

Increased expression (100):
TXNRD1, PABPC1, GAPDH, HSPD1, TFPI2, HSP90AA1, RAD51B, TPI1, KTN1, TRIO, SMC4, PHIP, EIF1, BBX, RTN4, RPL35A, RPS8, RPLP0, TOP2A, MT2A, LDHB, KPNA4, PHLDA1, CRIM1, PGK1,
ERRFI1, CBX3, MIS18BP1, RPS21, TMSB10, MORF4L2, RPS6, SLC25A3, ZCCHC7, NUCKS1, CENPF, RPL12, SRGAP1, RPS19, TEAD1, ESYT2, HMGA1, VIM, MARCHF4, BUB1, RPL11, CCDC88A, DIAPH3, RPL32, RPS4X,
SET, NAP1L1, KMT2E, STAT1, KCNQ5, GLO1, ANP32E, RPL5, RPLP1, SLC38A2, RPS29, SBNO1, RPL8, KRT18, RPS27, ANLN, CEP192, ZNF292, PFDN2, BAZ2A, CMSS1, RPS15, ADAM9, RPL17-C18orf32, TMBIM6,
NFAT5, IGF2BP1, NUFIP2, PLCB4, PCM1, RPL19, MKI67, RPL7, SGO2, NABP1, TMEM165, RRM2, CCT4, WNK1, DDX46, PPP2R5E, RUSC2, TFDP2, SYNCRIP, EXOC6B, ANKRD36, GOLGA4, HNRNPA2B1, BABAM2, TAX1BP1

Decreased expression (100):
- AKAP12 (A-kinase anchoring protein 12)
- ITPR2 (inositol 1,4,5-trisphosphate receptor type 2)
- OSMR (oncostatin M receptor)
- HSPA5 (heat shock protein family A (Hsp70) member 5)
- SCD (stearoyl-CoA desaturase)
- IFI6 (interferon alpha inducible protein 6)
- TANC2 (tetratricopeptide repeat, ankyrin repeat and coiled-coil containing 2)
- MTHFD1L (methylenetetrahydrofolate dehydrogenase (NADP+ dependent) 1 like)
- MCL1 (MCL1 apoptosis regulator, BCL2 family member)
- UBC (ubiquitin C)
- AFF3 (ALF transcription elongation factor 3)
- PITPNC1 (phosphatidylinositol transfer protein cytoplasmic 1)
- TPM4 (tropomyosin 4)
- ASH1L (ASH1 like histone lysine methyltransferase)
- HMGA2 (high mobility group AT-hook 2)
- RAB7A (RAB7A, member RAS oncogene family)
- PHLDB2 (pleckstrin homology like domain family B member 2)
- HLA-B (major histocompatibility complex, class I, B)
- EIF4G3 (eukaryotic translation initiation factor 4 gamma 3)
- TPM3 (tropomyosin 3)
- PDE10A (phosphodiesterase 10A)
- NF1 (neurofibromin 1)
- IER3 (immediate early response 3)
- RIMS2 (regulating synaptic membrane exocytosis 2)
- PRH1 (proline rich protein HaeIII subfamily 1)
- WWTR1 (WW domain containing transcription regulator 1)
- PARP14 (poly(ADP-ribose) polymerase family member 14)
- PYGL (glycogen phosphorylase L)
- AHNAK (AHNAK nucleoprotein)
- RYR3 (ryanodine receptor 3)
- ITGB1 (integrin subunit beta 1)
- CUX1 (cut like homeobox 1)
- USP34 (ubiquitin specific peptidase 34)
- THSD4 (thrombospondin type 1 domain containing 4)
- NCOA7 (nuclear receptor coactivator 7)
- WNT2B (Wnt family member 2B)
- GNB1 (G protein subunit beta 1)
- EML4 (EMAP like 4)
- STAU1 (staufen double-stranded RNA binding protein 1)
- LOC102724023 (glutamine amidotransferase class 1 domain containing 3B)
- AEBP2 (AE binding protein 2)
- CDK12 (cyclin dependent kinase 12)
- BPTF (bromodomain PHD finger transcription factor)
- RNF213 (ring finger protein 213)
- CAVIN1 (caveolae associated protein 1)
- RERE (arginine-glutamic acid dipeptide repeats)
- ERO1A (endoplasmic reticulum oxidoreductase 1 alpha)
- CLIP1 (CAP-Gly domain containing linker protein 1)
- VMP1 (vacuole membrane protein 1)
- PTK2 (protein tyrosine kinase 2)
- MCTP1 (multiple C2 and transmembrane domain containing 1)
- MAP4 (microtubule associated protein 4)
- HERC4 (HECT and RLD domain containing E3 ubiquitin protein ligase 4)
- MACF1 (microtubule actin crosslinking factor 1)
- ERC1 (ELKS/RAB6-interacting/CAST family member 1)
- ICAM1 (intercellular adhesion molecule 1)
- SHANK2 (SH3 and multiple ankyrin repeat domains 2)
- TPT1 (tumor protein, translationally-controlled 1)
- CTTN (cortactin)
- EEF2 (eukaryotic translation elongation factor 2)
- ATG7 (autophagy related 7)
- IGF1R (insulin like growth factor 1 receptor)
- CSDE1 (cold shock domain containing E1)
- VCL (vinculin)
- GPATCH8 (G-patch domain containing 8)
- ITSN1 (intersectin 1)
- FNDC3B (fibronectin type III domain containing 3B)
- EPAS1 (endothelial PAS domain protein 1)
- HNRNPC (heterogeneous nuclear ribonucleoprotein C)
- ASAP1 (ArfGAP with SH3 domain, ankyrin repeat and PH domain 1)
- ACTN1 (actinin alpha 1)
- SVIL (supervillin)
- DOCK1 (dedicator of cytokinesis 1)
- TRIP12 (thyroid hormone receptor interactor 12)
- ELL2 (elongation factor for RNA polymerase II 2)
- ETV6 (ETS variant transcription factor 6)
- TAOK1 (TAO kinase 1)
- TAPBP (TAP binding protein)
- RPS27A (ribosomal protein S27a)
- NTSR1 (neurotensin receptor 1)
- TM4SF1 (transmembrane 4 L six family member 1)
- PDLIM5 (PDZ and LIM domain 5)
- KCNMA1 (potassium calcium-activated channel subfamily M alpha 1)
- VCP (valosin containing protein)
- APP (amyloid beta precursor protein)
- INTS6 (integrator complex subunit 6)
- PLEC (plectin)
- MDGA2 (MAM domain containing glycosylphosphatidylinositol anchor 2)
- SEMA4B (semaphorin 4B)
- SETX (senataxin)
- EGFR (epidermal growth factor receptor)
- DOCK5 (dedicator of cytokinesis 5)
- ITGA2 (integrin subunit alpha 2)
- CACNA2D1 (calcium voltage-gated channel auxiliary subunit alpha2delta 1)
- CALR (calreticulin)
- KDM4B (lysine demethylase 4B)
- ATP2B1 (ATPase plasma membrane Ca2+ transporting 1)
- STC1 (stanniocalcin 1)
- EIF2AK2 (eukaryotic translation initiation factor 2 alpha kinase 2)
- CDK17 (cyclin dependent kinase 17)

Set: Simotinib_NCI-H23
Simotinib perturbation in NCI-H23 cell line (Tahoe Therapeutics)
